Gene list: LJP009 PC3 24H-regorafenib-3.33
Species: Homo sapiens
Database: Enrichr library LINCS L1000 Chem Pert
Set type: genes differentially expressed after treatment with a drug or compound
Resource: https://clue.io/

Up-regulated or higher (31):
ACP5, BGN, CCND2, CEACAM6, CNN3, COL11A1, COL8A2, COMP, CPB1, CXCL2, DNAJB6, ENO1, GAS2, HOPX, INHBA, ITGBL1, LGR5, LMO3, MFAP5, MMP7, PNP, PON3, PPP1R3C, PSMA4, PSMB10,
SFRP4, SKIC8, SOCS2, VDAC1, VPS37B, XIST

Down-regulated or lower (20):
ADAM28, SLC7A11, MEIS1, NTS, PLOD2, HOXA10, CPD, GLUL, CA12, HSPA1A, RGS13, STC2, BCL6, GOLM1, TFF3, TTC39A, KDM5D, HEBP1, BLNK, HOXC6
